Organism: Homo sapiens
Source: Enrichr library RNAseq Automatic GEO Signatures Human
Set type: genes differentially expressed between conditions of a GEO RNA-seq study

Up-regulated or higher (250):
ABLIM1, ACACB, ADAM23, ADAMTS1, ADAMTSL3, ADRB2, AGAP1, AHNAK, AKAP12, ALDH1A3, ALOX5AP, ANLN, ANPEP, ANTXR1, APP, ARHGEF34P, ARVCF, ASPH, ASPM, ATP1B1, AUTS2, BCAR1, BCL11B, BMP8B, BRIP1,
BUB1B, C1orf21, CACNA2D2, CALD1, CALM1, CAMSAP2, CASK, CAV1, CAVIN1, CCND1, CDC42BPA, CDH19, CDH2, CEMIP, CENPE, CENPF, CEP78, CLSTN3, CMKLR1, CNN3, COL4A1, COL4A2, COL5A2, COL9A3, CSPG4,
CT45A3, CTB-133G6.1, CTSL, CTTN, CXCR1, CXCR2, CXXC4, DCBLD2, DENND10P1, DENND5B, DEPDC1, DGKK, DHRS2, DOCK1, DPYSL2, DPYSL3, DST, DZIP1, EBF3, EFEMP1, EGFR, EMP1, ENDOD1, EPHA2, EPHA4,
ERBB3, ERMP1, ESYT1, ETV4, FAM117B, FAT1, FCRL6, FDCSP, FGFBP2, FMNL2, FN1, FOSL1, FRMPD3, FSCN1, FST, FZD4, GAS2L1, GM2A, GNG12, GPAT3, GPC6, GPRC5A, GULP1, HAPLN1, HLA-DRA,
HR, IGFBP3, IL13RA2, INHBA, ITGA5, ITGA6, ITGB3, ITGB8, KIAA1671, KIF11, KIF14, KIF20A, KIF23, KIRREL1, KNL1, KRT18, KRT80, LAMB1, LAMC1, LAPTM4B, LAPTM5, LHFPL2, LIFR, LIMCH1, LOXL4,
LRP1, LRP6, MAGEA3, MAGEA4, MAP2K6, MARCKS, MCUB, MFAP2, MKI67, MLC1, MMP16, MTAP, MYH10, MYO1E, MYOF, NAV2, NCAPG, NEB, NES, NFIA, NHSL2, NID1, NLGN4X, NPIPB9, NQO1,
NT5E, NXPH4, P2RY8, PBK, PDGFRB, PFN2, PLAT, PLK1, PLXNA4, PLXND1, PMEPA1, PMP22, POPDC3, POU3F2, PPFIBP1, PPP2R2B, PPT1, PRAME, PRKCB, PRKY, PRSS23, PTPRF, PTPRG, RAB34, RAP1GAP2,
RASA3, RND3, ROBO1, RP11-196G11.1, RP11-299H22.3, S100A16, S100B, S1PR1, SALL1, SANBR, SDC2, SELPLG, SEMA3C, SERPINA3, SERPINE2, SERTAD4, SFRP1, SGSM1, SH3BP2, SH3D19, SH3PXD2B, SHROOM2, SKI, SLC14A1, SLC2A1,
SLC6A15, SLC6A6, SLITRK6, SORBS2, SORL1, SOX10, SOX5, SPARC, SPOCK1, SPOCK2, SPRED1, SPRY4, STK38, STRBP, SYNE1, SYTL5, TAC1, TBX3, TEAD1, TFAP2B, TFAP2C, TGFA, TIMP1, TIMP3, TLN2,
TM4SF1, TM6SF1, TMEM14B, TMEM181, TMIGD2, TNC, TNFRSF19, TOP2A, TPM1, TPX2, TSPAN3, TTC28, TTC3, TUBB3, TUBB6, TUSC3, USP32P1, VGF, VPS26B, WDFY2, WNT5A, WWTR1, ZBTB20, ZHX3, ZNF652

Down-regulated or lower (250):
ABCC1, AC009060.2, AC241585.1, AC245100.1, ACADVL, ADAM8, ADGRE5, ADO, ANP32A, APBA3, ARAP3, ARHGAP25, ARHGAP31, ARHGEF2, ARRDC2, ASB2, ATN1, BACC1, BCL2A1, BCL2L1, BCL3, BHLHE40, BICDL1, BIRC3, BORCS8,
BTG2, CASS4, CBLN3, CCDC88B, CCDC9, CCL1, CCL3, CCL3L3, CCL4, CCL4L2, CCL5, CCNJL, CD160, CD72, CD74, CD82, CD83, CDH24, CHAC1, CLUHP3, COL11A2, COL5A3, CPXM1, CRTAM, CSF2,
CSNK1G2, CSPG4P10, CSRNP1, CYP21A2, DAGLA, DAPK1, DAPK2, DENND5A, DHRS3, DNMT3A, DNPEP, DNPH1, DOT1L, DUSP2, DUSP5, EGR2, EIF5A, EML2, EPOP, ERF, ERFE, F8A3, FAM110A, FBRS, FCGBP,
FCRL3, FEZ1, FKBP11, FMNL1, FNDC5, FOSB, FUOM, GADD45B, GADD45G, GALNT6, GFI1, GLIS2, GLYCTK, GNRH2, GOLGA2P10, GOLGA2P7, GPR108, GPR137, HAPLN3, HAVCR2, HBA1, HBA2, HCG4P5, HIC1, HLA-F,
HLA-L, HSP90AB1, ICAM1, IER3, IER5, IFNG, IFRD2, IL15RA, IL27RA, IL2RA, IL2RG, IL4R, ILK, IRAK2, IRF4, IRF8, IVNS1ABP, JAK3, JUNB, JUND, KCNN1, KDM6B, LACC1, LAIR2, LAMP3,
LFNG, LGALS1, LIM2, LTA, LTB, MAP1LC3A, MAP2K3, MAP3K11, MAP3K14, MFSD2A, MYADM, MYC, N4BP3, NAB2, NACC1, NBL1, NCDN, NCS1, NDFIP2, NECTIN1, NEK8, NFKB1, NFKB2, NFKBIA, NFKBIB,
NFKBID, NFKBIE, NFKBIZ, NHSL3, NINJ1, NR4A1, OAS3, ODC1, OLFM2, P2RX5, PDCD2L, PDE4A, PHLDA1, PHLDB1, PIGV, PIK3CD, PIM2, PIM3, PKM, PLAU, PLXNA1, POR, POU2F2, PPAN, PPP1R15A,
PRDM8, PTGES3P2, RAMP1, RASGEF1A, RASGEF1B, RCC2, RELB, RGS16, RGS3, RHOG, RILPL2, RIN3, RNASEK-C17orf49, RNF207, RP5-1187M17.10, RRAD, S1PR2, SDC4, SDF4, SECTM1, SLAMF7, SLC16A3, SLC1A5, SLC43A2, SLC43A3,
SLC7A1, SMAD3, SMS, SQSTM1, ST3GAL2, STARD10, STAT5A, STX1A, SYNGR2, SYNGR3, TAGAP, TAMALIN, TAPBP, TCF7, TEN1-CDK3, TESK1, TFE3, TJAP1, TMEM120A, TMEM217, TNF, TNFRSF18, TNFRSF1B, TNFRSF25, TNFRSF4,
TNFRSF9, TNFSF14, TNIP1, TNIP2, TP53, TRAF1, TRAF2, TRAF3, TRGV10, TRIP10, TRMT1, TSPAN17, TTC7A, TYK2, TYMP, WARS1, WHAMM, WNT3, XCL2, XIRP1, YARS1, ZC3H12A, ZDHHC14, ZFHX2, ZMIZ2

Gene set: Antibody-Mediated Mica Shedding Cell-Driven GSE109542 1
Study: GSE109542
